Organism: Homo sapiens
Source: Enrichr library LINCS L1000 Chem Pert
Set type: genes differentially expressed after treatment with a drug or compound
Resource: https://clue.io/

Up-regulated or higher (80):
- BEX4 (brain expressed X-linked 4)
- RPL39L (ribosomal protein L39 like)
- PRRC2C (proline rich coiled-coil 2C)
- GTF2H2B (general transcription factor IIH subunit 2B (pseudogene))
- PTK2B (protein tyrosine kinase 2 beta)
- CRK (CRK proto-oncogene, adaptor protein)
- AURKA (aurora kinase A)
- NR2E3 (nuclear receptor subfamily 2 group E member 3)
- ART1 (ADP-ribosyltransferase 1)
- CCL18 (C-C motif chemokine ligand 18)
- CHIC2 (cysteine rich hydrophobic domain 2)
- ST3GAL6 (ST3 beta-galactoside alpha-2,3-sialyltransferase 6)
- LOC100134713
- CLTA (clathrin light chain A)
- CCDC25 (coiled-coil domain containing 25)
- OPRM1 (opioid receptor mu 1)
- DSG2 (desmoglein 2)
- NPAS1 (neuronal PAS domain protein 1)
- EPRS1 (glutamyl-prolyl-tRNA synthetase 1)
- INVS (inversin)
- GINS3 (GINS complex subunit 3)
- EPS15 (epidermal growth factor receptor pathway substrate 15)
- ASCC3 (activating signal cointegrator 1 complex subunit 3)
- CLN3 (CLN3 lysosomal/endosomal transmembrane protein, battenin)
- ESR1 (estrogen receptor 1)
- TMT1A (thiol methyltransferase 1A)
- GNL3L (G protein nucleolar 3 like)
- ADRB3 (adrenoceptor beta 3)
- ELAVL4 (ELAV like RNA binding protein 4)
- CACNA1F (calcium voltage-gated channel subunit alpha1 F)
- DNAJC9 (DnaJ heat shock protein family (Hsp40) member C9)
- EFCAB14 (EF-hand calcium binding domain 14)
- ABAT (4-aminobutyrate aminotransferase)
- PMPCA (peptidase, mitochondrial processing subunit alpha)
- C14orf93 (chromosome 14 open reading frame 93)
- GPATCH1 (G-patch domain containing 1)
- CDK2 (cyclin dependent kinase 2)
- IFT81 (intraflagellar transport 81)
- CASKIN2 (CASK interacting protein 2)
- ACTL7A (actin like 7A)
- TMEM267 (transmembrane protein 267)
- SLC13A4 (solute carrier family 13 member 4)
- EDDM3B (epididymal protein 3B)
- SLC2A6 (solute carrier family 2 member 6)
- CRISP1 (cysteine rich secretory protein 1)
- NUBP2 (NUBP iron-sulfur cluster assembly factor 2, cytosolic)
- COMT (catechol-O-methyltransferase)
- BNC2 (basonuclin zinc finger protein 2)
- CCNF (cyclin F)
- ITGB3 (integrin subunit beta 3)
- CLEC1B (C-type lectin domain family 1 member B)
- RNF34 (ring finger protein 34)
- NR2F6 (nuclear receptor subfamily 2 group F member 6)
- BICD1 (BICD cargo adaptor 1)
- L1CAM (L1 cell adhesion molecule)
- DPT (dermatopontin)
- CIZ1 (CDKN1A interacting zinc finger protein 1)
- ALDOA (aldolase, fructose-bisphosphate A)
- PLSCR1 (phospholipid scramblase 1)
- CHRNA5 (cholinergic receptor nicotinic alpha 5 subunit)
- LYRM1 (LYR motif containing 1)
- FMO5 (flavin containing dimethylaniline monoxygenase 5)
- C12orf43 (chromosome 12 open reading frame 43)
- RREB1 (ras responsive element binding protein 1)
- CYTH1 (cytohesin 1)
- CAPN1 (calpain 1)
- ATP6V0E1 (ATPase H+ transporting V0 subunit e1)
- ATP2A3 (ATPase sarcoplasmic/endoplasmic reticulum Ca2+ transporting 3)
- ALDH9A1 (aldehyde dehydrogenase 9 family member A1)
- LAMB4 (laminin subunit beta 4)
- CYLC1 (cylicin 1)
- BATF (basic leucine zipper ATF-like transcription factor)
- PNLIPRP2 (pancreatic lipase related protein 2 (gene/pseudogene))
- SLC26A1 (solute carrier family 26 member 1)
- AKR1C1 (aldo-keto reductase family 1 member C1)
- CDV3 (CDV3 homolog)
- GABRP (gamma-aminobutyric acid type A receptor subunit pi)
- NAXD (NAD(P)HX dehydratase)
- HUS1 (HUS1 checkpoint clamp component)
- LDHC (lactate dehydrogenase C)

Down-regulated or lower (63):
- HLA-DMA (major histocompatibility complex, class II, DM alpha)
- CHD8 (chromodomain helicase DNA binding protein 8)
- H2BC8 (H2B clustered histone 8)
- ZNF783 (zinc finger protein 783)
- EIF2B3 (eukaryotic translation initiation factor 2B subunit gamma)
- HNRNPAB (heterogeneous nuclear ribonucleoprotein A/B)
- CHRNA4 (cholinergic receptor nicotinic alpha 4 subunit)
- POP4 (POP4 ribonuclease P/MRP subunit)
- CARMIL1 (capping protein regulator and myosin 1 linker 1)
- SH3BP5 (SH3 domain binding protein 5)
- PCLAF (PCNA clamp associated factor)
- ATG3 (autophagy related 3)
- TCERG1 (transcription elongation regulator 1)
- DOCK6 (dedicator of cytokinesis 6)
- FGF5 (fibroblast growth factor 5)
- FAM234B (family with sequence similarity 234 member B)
- CDKN2D (cyclin dependent kinase inhibitor 2D)
- CDK14 (cyclin dependent kinase 14)
- ALDH7A1 (aldehyde dehydrogenase 7 family member A1)
- PLP1 (proteolipid protein 1)
- ARHGEF16 (Rho guanine nucleotide exchange factor 16)
- CDK12 (cyclin dependent kinase 12)
- SLC5A6 (solute carrier family 5 member 6)
- FUBP1 (far upstream element binding protein 1)
- LINC01565 (long independently transcribed non-coding RNA 1565)
- GABRR2 (gamma-aminobutyric acid type A receptor subunit rho2)
- ANXA11 (annexin A11)
- YJU2 (YJU2 splicing factor homolog)
- CTBP2 (C-terminal binding protein 2)
- AKT1 (AKT serine/threonine kinase 1)
- DRAM1 (DNA damage regulated autophagy modulator 1)
- ASIC2 (acid sensing ion channel subunit 2)
- CA4 (carbonic anhydrase 4)
- ATP2B3 (ATPase plasma membrane Ca2+ transporting 3)
- JPT2 (Jupiter microtubule associated homolog 2)
- CALML5 (calmodulin like 5)
- PIGB (phosphatidylinositol glycan anchor biosynthesis class B)
- CEP131 (centrosomal protein 131)
- HDAC6 (histone deacetylase 6)
- TESK1 (testis associated actin remodelling kinase 1)
- ITCH (itchy E3 ubiquitin protein ligase)
- CACNB1 (calcium voltage-gated channel auxiliary subunit beta 1)
- RUVBL1 (RuvB like AAA ATPase 1)
- BLCAP (BLCAP apoptosis inducing factor)
- KIFBP (kinesin family binding protein)
- CEP72 (centrosomal protein 72)
- ALG12 (ALG12 alpha-1,6-mannosyltransferase)
- ZNHIT2 (zinc finger HIT-type containing 2)
- GNL3L (G protein nucleolar 3 like)
- ARHGAP25 (Rho GTPase activating protein 25)
- DGCR6L (DiGeorge syndrome critical region gene 6 like)
- GABBR2 (gamma-aminobutyric acid type B receptor subunit 2)
- BEND5 (BEN domain containing 5)
- FAM149B1 (family with sequence similarity 149 member B1)
- CDC40 (cell division cycle 40)
- BCLAF1 (BCL2 associated transcription factor 1)
- HMGCR (3-hydroxy-3-methylglutaryl-CoA reductase)
- NRIP3 (nuclear receptor interacting protein 3)
- ACSBG1 (acyl-CoA synthetase bubblegum family member 1)
- SLC30A10 (solute carrier family 30 member 10)
- AKR1B1 (aldo-keto reductase family 1 member B)
- PAFAH1B1 (platelet activating factor acetylhydrolase 1b regulatory subunit 1)
- CORO1A (coronin 1A)

Set: CPC013 SKB 24H-BRD-K19540840-10.0
